Subtype Underlying Tp53 Deregulation GSE98394 1
Homo sapiens, Enrichr library RNAseq Automatic GEO Signatures Human

Study: GSE98394
Set type: genes differentially expressed between conditions of a GEO RNA-seq study

Up-regulated or higher (250):
CASP12, RPS3P1, RP11-64D22.1, CTD-2146O16.1, ANKAR, SLC25A27, SLC22A10, C5orf63, USH2A, AIMP1P1, DYNLT2, TMEM116, AADACP1, LHFPL3, NALCN, FGGY, PAK5, PHYHIP, NMNAT3, PGBD2, RP11-145O15.2, METTL21C, RIPPLY2, L1TD1, BBS2,
HYDIN2, UGT1A3, RP11-768G7.1, ABHD12B, RP11-119H12.3, GXYLT1P4, ADGRB3, TDH, ABCA5, KCTD8, DNAH6, RP11-578O24.2, HYDIN, RFESD, GPR151, RPL39P29, UBE3D, SGSM1, MBIP, AMD1, TSGA13, ADAMTS19, CCDC13, NTNG1, STAMBPL1,
ERICH3, SLC24A2, CFAP70, UTS2B, ANKRD36B, MROH7, CYP3A5, PTN, IL37, GNRHR2, PRDM5, LEAP2, FAM227B, WSCD1, RP11-367O10.1, RAG2, RP11-361A21.3, SLC4A4, PSG6, KLHDC1, ZNF33B, RP11-386B1.1, PSG7, PRELID2, CYP39A1,
SSBP2, ATP4B, STARD5, SPAG16, ZNF571, CH17-472G23.1, EEF1GP2, RIC3, PPP4R1L, OVCH2, FAM153B, CYP4F12, FRMD4B, RNF11P2, PSG1, MEGF10, SLC22A25, GATM, NKAIN3, PSG9, CDK4P1, AMY2B, NR2E1, ELL3, ATRNL1,
CCDC68, CTD-2547E10.6, DISP1, ATL1, TRIM9, PDLIM1P4, BTBD16, SLC22A24, F5, KCNJ13, ABCB7, DNAI4, DEPDC7, VIL1, PDE1C, CABP5, GABRB1, TMEM232, LRMDA, EFCAB6, TECTB, ARL5AP2, HCN1, RWDD3, KBTBD3,
FGF14, ACADL, UNC80, CCDC90B, DCX, RP11-577N1.2, LIPN, HSPA8P16, RP11-408P14.1, CBR4, CLEC2A, HEMK2, NIPSNAP3B, SCD5, HKDC1, TMEM108, RPL13AP17, PIPSL, FAM163A, POFUT3, CFH, PYGO1, AIG1, EGFEM1P, NRG3,
FBXW7, HPSE2, AKNAD1, CLDND1, NPAS3, CTB-78O21.1, XYLT1, GSTM2, LRRIQ1, CCSER1, LETMD1, STK26, RBM11, CTC-327F10.1, SMLR1, WDR17, RPL21P43, EIF4A2, IL5RA, PSG11, LRRC53, ZP3RP, RP11-325K19.2, CNTN1, ABRAXAS1,
GUSBP1, GALT, TMPRSS11F, AC013286.1, LIPT1P1, RPL7P36, RP11-212D19.5, PSG3, MFAP3L, MLH3, ADGRV1, GPR61, HFM1, SLC22A8, RPS10P2, SLC35A1, TRIM31, SPAG8, ZNF345, GSTA4, LRRC4C, PSG5, UPP2, SLC22A6, BDNF,
CDX4, RPS8P6, CNTNAP5, TSGA10IP, UGT1A2P, C11orf87, STPG2, KLKB1, TRDMT1, APLF, RP11-629F19.1, AKAP3, GRIA1, EFCAB5, TFAMP2, ARHGEF9, EIF4BP6, CCDC7, CEP70, VSTM2A, BBS9, PTPN21, XRCC6P4, KCNT2, RGSL1,
SPATA7, ANG, DLG2, HINT2P1, CHP2, RUFY2, NUDT10, ENTREP1, KCTD10P1, IFT122, ATG4C, FPGT-TNNI3K, COL27A1, ACKR4, FRG2HP, RCBTB2P1, CNTN4, DNAI7, METTL25, COL24A1, SMPX, DPH5, CA5B, CRYM, HHATL

Down-regulated or lower (250):
A2M, ABHD15, ACLY, ACTB, ACTN1, ADAM19, ADAMTS2, AEBP1, AGRN, AKAP17A, ALDH16A1, ANKRD30BL, AP3D1, ARHGAP4, ARHGAP45, ARHGEF1, ARHGEF18, ARHGEF2, ARID5A, ARL4C, ATP13A1, ATP13A2, ATP2A2, ATP6V0C, ATXN7L3,
B4GALT1, BCL2L11, C1QTNF1, C6orf62, CANT1, CAPN15, CAPZB, CARM1, CBL, CCM2, CCNYL1, CD81, CD93, CEBPB, CHPF2, CHST2, CKAP4, CNN2, CNOT11, COL15A1, COL18A1, COL1A1, COL4A1, COL4A2, COL5A1,
COL5A3, COL6A1, COL6A2, COLGALT1, COTL1, CRTC3, CSF1, CSK, CSNK1G2, CTSD, CYBC1, DAPK3, DAZAP1, DGKZ, DNAJC5, DPP9, DTX3L, DUS1L, DYRK2, DYSF, E2F3, EDC4, EFHD2, EHBP1L1, ELAVL1,
ELL, EMILIN1, ENG, EPAS1, FAAP100, FAM168B, FAM43A, FAM50A, FBLIM1, FBXL19, FBXO32, FLNA, FMNL3, FN1, FPGS, FZD2, FZD5, FZR1, GAA, GALNT10, GALNT2, GATAD2A, GMIP, GNA11, GNA12,
GNAI2, GNB2, GRB2, GRINA, H1-10, HAPLN3, HEG1, HELZ2, HIF1A, HK2, HSPA5, HYOU1, IFNAR2, IGFBP4, IL13RA1, INPPL1, IRAK1, IRF2BPL, IRGQ, ITGA5, JUND, KHSRP, KLF16, KLF2, LAPTM5,
LIMS1, LONP1, LOXL2, LRRC59, LYN, MAN2B1, MAP2K1, MAP2K7, MAP7D1, MAPKAPK2, MAZ, MBD3, MFHAS1, MGAT1, MIDN, MLEC, MMP2, MMP9, NACC1, NACC2, NADK, NCLN, NDFIP1, NF2, NFATC2IP,
NHERF1, NPLOC4, NUDT19, NUP210, P4HB, PCBP1, PDIA3, PDIA5, PDK3, PDLIM7, PDXK, PHACTR1, PIGQ, PITPNC1, PITPNM1, PLBD2, PMEPA1, POLG, PPM1H, PPP1R18, PPP1R9B, PPP6R1, PROB1, PTBP1, RAB11FIP3,
RAB3IL1, RAB43, RBM38, RELB, RELT, RGS19, RHOB, RIPK1, RNPEPL1, RRBP1, RUNX1, SBF1, SBNO2, SCARF1, SCD, SCRIB, SEC24D, SEC61A1, SEPTIN9, SERPINH1, SH2B3, SH3PXD2B, SH3TC1, SIPA1, SLC12A7,
SLC25A22, SLC35C1, SLC35E1, SLC38A10, SLC38A12, SLCO2B1, SMAD7, SOX18, SPARC, SRC, SRF, STAB1, STAT3, STK11, TACC3, TAOK2, TAPBP, TBC1D10B, TBC1D9, TCF3, TCIRG1, TECPR1, TGFB1, THBS1, TIMP2,
TLE3, TMEM184B, TMEM259, TNFRSF1B, TPM4, TRABD, TRIM11, TTYH3, TYMP, UBALD2, UBE2Z, UGGT1, UPF1, VASH1, VASP, VHL, VWF, WIPF1, YTHDF1, YWHAB, YWHAG, ZBED1, ZFAND3, ZNF598, ZYX
